Organism: Mus musculus
Source: Enrichr library SysMyo Muscle Gene Sets
Set type: genes differentially expressed in disease samples or models against controls
Resource: http://sys-myo.rhcloud.com/

Down-regulated or lower (135):
2310002L09Rik, Adh1, Adm, Aldob, Ankrd40, Aox1, Arl3, Atp1a1, Bckdha, Bcl6, Bdh1, C3, Ccl11, Ccl6, Ccl8, Ccl9, Ccn2, Cd163, Cd59a, Cdc34, Cdh22, Cebpb, Clec2d, Clec4d, Clu,
Cnmd, Cog7, Comt, Coq10a, Cp, Creg1, Cxcl14, Cyp1a1, Dag1, Dbt, Ddit4, Dhdh, Dym, Eci1, Eif3c, Ell2, F11r, Fah, Fhip2b, Fkbp5, Flnc, G0s2, Gmnn, Gns, Gpr22,
Grm1, Gsta3, Gsta4, Herpud1, Hnmt, Hrc, Hsd11b1, Hsp25-ps1, Hspa1a, Hspa1b, Hspb7, Htatip2, Ier3, Il33, Immp2l, Bri3, Jun, Kcna5, Lrg1, Lrrc2, Lyve1, Mal, Mast2, Megf8, Mfn2,
Mgst1, Mpst, Mrpl14, Mrps34, Ms4a6c, Ms4a6d, Mt1, Mt2, Mtfp1, Myh14, Myot, Nfil3, Ninj1, Noct, Nrap, Ociad2, Ogdh, Oplah, Parp3, Perm1, Pik3r1, Plet1os, Plin3, Plin4, Poln,
Ppara, Ppp1r3b, Pptc7, Prg4, Prpf19, Prxl2a, Psmc3, Ptgds, Rcan2, Rhobtb1, Scn4b, Scube2, Serpina3n, Spp1, Shld1, Slc16a6, Gda, Slc40a1, Sord, Xdh, Spag7, Sqstm1, St3gal5, Stk40, Tecrl, Tgm2,
Timp4, Tmem205, Tmem38a, Tnfrsf1a, Trim54, Ttll1, Usp2, Wipf3, Zbtb16

Gene list: MGS1278 Murine heart FASN underexpression v WT GSE49351
Study: GSE49351
